# LJP005 MCF7 24H-trametinib-1.11

Organism: Homo sapiens
Source: Enrichr library LINCS L1000 Chem Pert
Set type: genes differentially expressed after treatment with a drug or compound
Resource: https://clue.io/

Up-regulated or higher (25):
- MVP (major vault protein)
- CITED2 (Cbp/p300 interacting transactivator with ED-rich tail 2)
- GLUL (glutamate-ammonia ligase)
- MYO6 (myosin VI)
- FOLR1 (folate receptor alpha)
- DNAJC12 (DnaJ heat shock protein family (Hsp40) member C12)
- PPOX (protoporphyrinogen oxidase)
- CLEC2B (C-type lectin domain family 2 member B)
- GPER1 (G protein-coupled estrogen receptor 1)
- SH3BGRL (SH3 domain binding glutamate rich protein like)
- SNX11 (sorting nexin 11)
- MINDY1 (MINDY lysine 48 deubiquitinase 1)
- MUC16 (mucin 16, cell surface associated)
- PRSS8 (serine protease 8)
- OXTR (oxytocin receptor)
- HEY1 (hes related family bHLH transcription factor with YRPW motif 1)
- DUSP1 (dual specificity phosphatase 1)
- SLC25A14 (solute carrier family 25 member 14)
- NR3C1 (nuclear receptor subfamily 3 group C member 1)
- SOCS2 (suppressor of cytokine signaling 2)
- FOXF1 (forkhead box F1)
- MPPED2 (metallophosphoesterase domain containing 2)
- NUPR1 (nuclear protein 1, transcriptional regulator)
- SERPINE1 (serpin family E member 1)
- SGK1 (serum/glucocorticoid regulated kinase 1)

Down-regulated or lower (43):
- INPP4B (inositol polyphosphate-4-phosphatase type II B)
- COL11A1 (collagen type XI alpha 1 chain)
- ANXA10 (annexin A10)
- DUSP5 (dual specificity phosphatase 5)
- CXCL8 (C-X-C motif chemokine ligand 8)
- TNC (tenascin C)
- EMP1 (epithelial membrane protein 1)
- SPP1 (secreted phosphoprotein 1)
- CCND1 (cyclin D1)
- CD320 (CD320 molecule)
- KLF6 (KLF transcription factor 6)
- SPRED2 (sprouty related EVH1 domain containing 2)
- FAM3C (FAM3 metabolism regulating signaling molecule C)
- F2RL1 (F2R like trypsin receptor 1)
- MFAP5 (microfibril associated protein 5)
- EREG (epiregulin)
- EIF5 (eukaryotic translation initiation factor 5)
- MELK (maternal embryonic leucine zipper kinase)
- AGL (amylo-alpha-1,6-glucosidase and 4-alpha-glucanotransferase)
- PYGL (glycogen phosphorylase L)
- TSPAN8 (tetraspanin 8)
- FZD7 (frizzled class receptor 7)
- SCGB2A2 (secretoglobin family 2A member 2)
- TIAM1 (TIAM Rac1 associated GEF 1)
- LOXL1 (lysyl oxidase like 1)
- RANBP1 (RAN binding protein 1)
- RAC2 (Rac family small GTPase 2)
- DUSP4 (dual specificity phosphatase 4)
- CLTB (clathrin light chain B)
- LRRC15 (leucine rich repeat containing 15)
- COMP (cartilage oligomeric matrix protein)
- PPARG (peroxisome proliferator activated receptor gamma)
- PDE4B (phosphodiesterase 4B)
- SLC16A1 (solute carrier family 16 member 1)
- ITGB5 (integrin subunit beta 5)
- CXCL1 (C-X-C motif chemokine ligand 1)
- ASPN (asporin)
- EIF5A (eukaryotic translation initiation factor 5A)
- PRSS23 (serine protease 23)
- SCCPDH (saccharopine dehydrogenase (putative))
- CXCL3 (C-X-C motif chemokine ligand 3)
- PLAU (plasminogen activator, urokinase)
- MAFF (MAF bZIP transcription factor F)
